# CPC006 VCAP 6H-l-sulforophane-10.0

Organism: Homo sapiens
Source: Enrichr library LINCS L1000 Chem Pert
Set type: genes differentially expressed after treatment with a drug or compound
Resource: https://clue.io/

Up-regulated or higher (120):
PLS3 AK2 SNAPC3 EP300 ALDOB RFPL2 BFSP2 AKAP8L CYLD C2orf68 SPPL2B ERC2 PKLR ARID1A SLC22A1 BNC2 CDK16 RREB1 BATF PODXL RNASEH2A MLEC SYNGR3 KANSL1L EDA2R
SPINK2 RPA1 PLSCR4 PTK2B PLXNA1 ERAP1 FOXC2 REG1CP CDHR1 ZXDB SLC38A6 NAXD KCNK1 ASMTL SRPK3 PLP1 SLC35E1 INVS RPL31 SMYD3 ERLIN1 ZNF586 SPN SERPINB13 CD81
CGGBP1 TADA3 HSP90B1 SLC30A10 PMVK BACE1 PRX POLR3F ANKRD12 PRL PLSCR2 SMC1A SLC29A1 PPP1R14B RITA1 NOTCH1 GNAS BTN3A3 ZWINT SRC DTL RPL18 IL17RC RNF34 AASS
CLN3 SSTR3 DSG2 LOXL1 PLXDC1 DICER1 POP5 BSPRY MELK MAP2K3 ABL1 ZWILCH ABCD3 IGHM CEP97 MYLK RGS5 EML3 MAPKBP1 C5 PHGDH POLD4 SLC38A7 CCR3 RPAP1
TMEM258 SLC3A2 KCND3 SIKE1 NREP HSPH1 KLHL21 RFX1 CBFA2T2 SQLE GNL3L H2AZ1 CCDC186 METTL4 CAPN7 SOD2 CLN5 EDA NEU2 AMZ2

Down-regulated or lower (71):
- TMEM230 (transmembrane protein 230)
- NPAS2 (neuronal PAS domain protein 2)
- CPA2 (carboxypeptidase A2)
- CENPS (centromere protein S)
- AKT1 (AKT serine/threonine kinase 1)
- ART3 (ADP-ribosyltransferase 3 (inactive))
- HTR5A (5-hydroxytryptamine receptor 5A)
- CCDC33 (coiled-coil domain containing 33)
- PPIB (peptidylprolyl isomerase B)
- CHRD (chordin)
- CRB1 (crumbs cell polarity complex component 1)
- TRAPPC6A (trafficking protein particle complex subunit 6A)
- EIF5B (eukaryotic translation initiation factor 5B)
- CHML (CHM like Rab escort protein)
- GREM2 (gremlin 2, DAN family BMP antagonist)
- CDKN2D (cyclin dependent kinase inhibitor 2D)
- EYA2 (EYA transcriptional coactivator and phosphatase 2)
- NRXN2 (neurexin 2)
- ARID1A (AT-rich interaction domain 1A)
- IL17RC (interleukin 17 receptor C)
- CTSE (cathepsin E)
- APMAP (adipocyte plasma membrane associated protein)
- MAPKAPK2 (MAPK activated protein kinase 2)
- CDC14B (cell division cycle 14B)
- NPM1 (nucleophosmin 1)
- ITFG1 (integrin alpha FG-GAP repeat containing 1)
- GPX1 (glutathione peroxidase 1)
- H4C4 (H4 clustered histone 4)
- GM2A (ganglioside GM2 activator)
- COX7C (cytochrome c oxidase subunit 7C)
- DNAH6 (dynein axonemal heavy chain 6)
- KLK13 (kallikrein related peptidase 13)
- CCDC40 (coiled-coil domain 40 molecular ruler complex subunit)
- DOCK9 (dedicator of cytokinesis 9)
- PPID (peptidylprolyl isomerase D)
- NRG1 (neuregulin 1)
- BCLAF1 (BCL2 associated transcription factor 1)
- CREBBP (CREB binding lysine acetyltransferase)
- CDK9 (cyclin dependent kinase 9)
- BCL7A (BAF chromatin remodeling complex subunit BCL7A)
- CCNC (cyclin C)
- GPR161 (G protein-coupled receptor 161)
- DCP1A (decapping mRNA 1A)
- COL4A3 (collagen type IV alpha 3 chain)
- ZNF862 (zinc finger protein 862)
- DSN1 (DSN1 component of MIS12 kinetochore complex)
- ATF4 (activating transcription factor 4)
- HCRTR2 (hypocretin receptor 2)
- SKIC2 (SKI2 subunit of superkiller complex)
- CDH6 (cadherin 6)
- SPAG7 (sperm associated antigen 7)
- HESX1 (HESX homeobox 1)
- ATXN1 (ataxin 1)
- GPR85 (G protein-coupled receptor 85)
- IGFBP1 (insulin like growth factor binding protein 1)
- AURKA (aurora kinase A)
- LHX1 (LIM homeobox 1)
- CD27 (CD27 molecule)
- CREB1 (cAMP responsive element binding protein 1)
- ZNF821 (zinc finger protein 821)
- CLEC1B (C-type lectin domain family 1 member B)
- SYTL2 (synaptotagmin like 2)
- HLA-DRA (major histocompatibility complex, class II, DR alpha)
- DICER1 (dicer 1, ribonuclease III)
- BTBD7 (BTB domain containing 7)
- BTF3P11 (basic transcription factor 3 pseudogene 11)
- IFT122 (intraflagellar transport 122)
- ACTB (actin beta)
- REEP5 (receptor accessory protein 5)
- SMNDC1 (survival motor neuron domain containing 1)
- CEP85 (centrosomal protein 85)
